Organism: Homo sapiens
Source: Harmonizome dataset NIBR DRUG-seq U2OS MoA Box Gene Expression Profiles
Set type: drug perturbation
Association: gene-drug perturbation associations by differential expression of gene following drug perturbation
Measurement: gene expression by RNA-seq

Increased expression (5):
- RPL31 (ribosomal protein L31)
- ELOB (elongin B)
- RHOG (ras homolog family member G)
- RPL19 (ribosomal protein L19)
- RPL37 (ribosomal protein L37)

Set: BC-78-NC89_1uM
Dose=1uM, [(1R,3R)-1-methyl-1-(3-phenylpropyl)piperidin-1-ium-3-yl] 2-hydroxy-2,2-dithiophen-2-ylacetate, Muscarinic M3 Antagonists;Muscarinic M1 Antagonists;Muscarinic M2 Antagonists targeting CHRM3 (Novartis, 11191883)
Link: https://pubchem.ncbi.nlm.nih.gov/compound/11191883
